Organism: Homo sapiens
Source: Harmonizome dataset LINCS L1000 CMAP Signatures of Differentially Expressed Genes for Small Molecules
Set type: small molecule perturbation
Association: gene-small molecule associations by differential expression of gene following small molecule perturbation
Measurement: gene expression by L1000 assay

Increased expression (40):
- JMJD6 (jumonji domain containing 6, arginine demethylase and lysine hydroxylase)
- AKAP13 (A-kinase anchoring protein 13)
- COL10A1 (collagen type X alpha 1 chain)
- MTHFD2 (methylenetetrahydrofolate dehydrogenase (NADP+ dependent) 2, methenyltetrahydrofolate cyclohydrolase)
- SLC7A11 (solute carrier family 7 member 11)
- CHIC2 (cysteine rich hydrophobic domain 2)
- GNAS (GNAS complex locus)
- APBB2 (amyloid beta precursor protein binding family B member 2)
- MTUS1 (microtubule associated scaffold protein 1)
- GARS1 (glycyl-tRNA synthetase 1)
- PCDH9 (protocadherin 9)
- JUN (Jun proto-oncogene, AP-1 transcription factor subunit)
- SPTLC2 (serine palmitoyltransferase long chain base subunit 2)
- ASNS (asparagine synthetase (glutamine-hydrolyzing))
- SERPINH1 (serpin family H member 1)
- PPP1R15A (protein phosphatase 1 regulatory subunit 15A)
- HSPA6 (heat shock protein family A (Hsp70) member 6)
- IFRD1 (interferon related developmental regulator 1)
- MT1M (metallothionein 1M)
- BAG3 (BAG cochaperone 3)
- HTATIP2 (HIV-1 Tat interactive protein 2)
- DDIT3 (DNA damage inducible transcript 3)
- HSPA1A (heat shock protein family A (Hsp70) member 1A)
- SLC12A2 (solute carrier family 12 member 2)
- MED13 (mediator complex subunit 13)
- DDIT4 (DNA damage inducible transcript 4)
- DNAJB1 (DnaJ heat shock protein family (Hsp40) member B1)
- CSRP1 (cysteine and glycine rich protein 1)
- 1060P11.3
- CUX1 (cut like homeobox 1)
- CEACAM5 (CEA cell adhesion molecule 5)
- CDC42BPA (CDC42 binding protein kinase alpha)
- P4HTM (prolyl 4-hydroxylase, transmembrane)
- ASPN (asporin)
- TIMP3 (TIMP metallopeptidase inhibitor 3)
- PDLIM5 (PDZ and LIM domain 5)
- DUSP1 (dual specificity phosphatase 1)
- CDKN1A (cyclin dependent kinase inhibitor 1A)
- HSPH1 (heat shock protein family H (Hsp110) member 1)
- CD55 (CD55 molecule (Cromer blood group))

Decreased expression (20):
AHNAK2, HMGB3, QPCT, ADIRF, MAN1A1, C6orf62, ZNF586, GPM6A, HP, ID1, CTSV, DEPTOR, GPM6B, CP, CNDP2, SST, NLRP2, ADD3, DES, LCN2

Gene list: BRD-K36007650_-666_HEPG2_6.0_h_10.0_um
